Organism: Homo sapiens
Source: Harmonizome dataset Tahoe Therapeutics Tahoe 100M Perturbation Atlas
Set type: drug perturbation
Association: gene-drug perturbation associations by differential expression of gene following drug perturbation
Measurement: gene expression by RNA-seq

Increased expression (100):
- CEP250 (centrosomal protein 250)
- NCOA3 (nuclear receptor coactivator 3)
- VMP1 (vacuole membrane protein 1)
- ERBB2 (erb-b2 receptor tyrosine kinase 2)
- MYH9 (myosin heavy chain 9)
- GRB10 (growth factor receptor bound protein 10)
- CLTC (clathrin heavy chain)
- DTNA (dystrobrevin alpha)
- HMGCS1 (3-hydroxy-3-methylglutaryl-CoA synthase 1)
- AGAP1 (ArfGAP with GTPase domain, ankyrin repeat and PH domain 1)
- LUC7L3 (LUC7 like 3 pre-mRNA splicing factor)
- TRIO (trio Rho guanine nucleotide exchange factor)
- NDRG1 (N-myc downstream regulated 1)
- MSI2 (musashi RNA binding protein 2)
- PRRC2B (proline rich coiled-coil 2B)
- PLEC (plectin)
- SRCIN1 (SRC kinase signaling inhibitor 1)
- ITCH (itchy E3 ubiquitin protein ligase)
- EHMT1 (euchromatic histone lysine methyltransferase 1)
- THSD4 (thrombospondin type 1 domain containing 4)
- NEDD4L (NEDD4 like E3 ubiquitin protein ligase)
- KIAA1217 (KIAA1217)
- LASP1 (LIM and SH3 protein 1)
- SHANK2 (SH3 and multiple ankyrin repeat domains 2)
- SHROOM3 (shroom family member 3)
- FBXL20 (F-box and leucine rich repeat protein 20)
- VEGFA (vascular endothelial growth factor A)
- GSE1 (Gse1 coiled-coil protein)
- LPP (LIM domain containing preferred translocation partner in lipoma)
- ARIH1 (ariadne RBR E3 ubiquitin protein ligase 1)
- KIF16B (kinesin family member 16B)
- ELOVL5 (ELOVL fatty acid elongase 5)
- KMT2C (lysine methyltransferase 2C)
- YAP1 (Yes1 associated transcriptional regulator)
- IGFBP5 (insulin like growth factor binding protein 5)
- PBX1 (PBX homeobox 1)
- PTPRN2 (protein tyrosine phosphatase receptor type N2)
- HSPA8 (heat shock protein family A (Hsp70) member 8)
- SMG1 (SMG1 nonsense mediated mRNA decay associated PI3K related kinase)
- MCL1 (MCL1 apoptosis regulator, BCL2 family member)
- ACTN4 (actinin alpha 4)
- KIF1A (kinesin family member 1A)
- LARGE1 (LARGE xylosyl- and glucuronyltransferase 1)
- WAC (WW domain containing adaptor with coiled-coil)
- SPTAN1 (spectrin alpha, non-erythrocytic 1)
- MLPH (melanophilin)
- PDLIM5 (PDZ and LIM domain 5)
- VCP (valosin containing protein)
- TRPC4AP (transient receptor potential cation channel subfamily C member 4 associated protein)
- DNAJB6 (DnaJ heat shock protein family (Hsp40) member B6)
- SLC22A23 (solute carrier family 22 member 23)
- FAM168A (family with sequence similarity 168 member A)
- PTPRK (protein tyrosine phosphatase receptor type K)
- CSNK1A1 (casein kinase 1 alpha 1)
- PPP6R3 (protein phosphatase 6 regulatory subunit 3)
- DIP2C (DIP2 acetate--CoA ligase C (putative))
- MYO5B (myosin VB)
- UNC13B (unc-13 homolog B)
- UBR5 (ubiquitin protein ligase E3 component n-recognin 5)
- CCNY (cyclin Y)
- ACACA (acetyl-CoA carboxylase alpha)
- PACSIN2 (protein kinase C and casein kinase substrate in neurons 2)
- ZMIZ1 (zinc finger MIZ-type containing 1)
- KRT8 (keratin 8)
- FLNA (filamin A)
- SREBF2 (sterol regulatory element binding transcription factor 2)
- NCOR2 (nuclear receptor corepressor 2)
- LRRC59 (leucine rich repeat containing 59)
- ITPR1 (inositol 1,4,5-trisphosphate receptor type 1)
- CNOT1 (CCR4-NOT transcription complex subunit 1)
- SHB (SH2 domain containing adaptor protein B)
- NCOA6 (nuclear receptor coactivator 6)
- PPP1R9B (protein phosphatase 1 regulatory subunit 9B)
- DYNC1H1 (dynein cytoplasmic 1 heavy chain 1)
- DHX15 (DEAH-box helicase 15)
- CTNNA1 (catenin alpha 1)
- KAT7 (lysine acetyltransferase 7)
- RCOR1 (REST corepressor 1)
- USP9X (ubiquitin specific peptidase 9 X-linked)
- CEMIP (cell migration inducing hyaluronidase 1)
- CTNND1 (catenin delta 1)
- PTK2 (protein tyrosine kinase 2)
- EIF4G1 (eukaryotic translation initiation factor 4 gamma 1)
- WDR1 (WD repeat domain 1)
- ZFAND3 (zinc finger AN1-type containing 3)
- ACTN1 (actinin alpha 1)
- FAM219A (family with sequence similarity 219 member A)
- ENAH (ENAH actin regulator)
- MLLT6 (MLLT6, PHD finger containing)
- SGMS1 (sphingomyelin synthase 1)
- DENND5A (DENN domain containing 5A)
- HNRNPH1 (heterogeneous nuclear ribonucleoprotein H1)
- CWC25 (CWC25 spliceosome associated protein)
- COPA (coat protein complex I subunit alpha)
- HUWE1 (HECT, UBA and WWE domain containing E3 ubiquitin protein ligase 1)
- ASCC3 (activating signal cointegrator 1 complex subunit 3)
- MARK2 (microtubule affinity regulating kinase 2)
- KDM6A (lysine demethylase 6A)
- TBL1XR1 (TBL1X/Y related 1)
- ASAP1 (ArfGAP with SH3 domain, ankyrin repeat and PH domain 1)

Decreased expression (100):
RPL23 RPL19 YWHAB HSP90AA1 PTMA GAPDH HSPA5 ASPH RPL35A MT2A TPT1 FTH1 TMSB10 HSP90B1 CCNI S100A8 RPS19 RPL12 RARRES1 S100A9 CALM1 NUCKS1 RPS6KA3 PABPC1 MYL12A
RPS8 RPLP1 SCD MYL12B ERO1A PIK3R3 RPL8 RPL31 ARID5B NCOA7 CDH15 EIF1 VIM S100A6 ARL6IP1 RPS24 PFDN4 AREG MARCKS AHNAK NTN4 RPS6 HSP90AB1 IER3 RPL35
RPL34 PDE4D ACTR2 DSG2 KIF5B DYNLRB1 RPS3 RAD21 TUBA1B UQCRB NAMPT GATA3 PRR11 ALCAM PRRC2C HMGB1 RPL7A RPS14 RPS27A CHCHD2 OSMR DPYD CALM2 CBX3 YBX1
SPTSSA RIMS2 TNIK SLFN5 ARPC2 CYP1B1 PERP ITGA2 TAF1D COXFA4 RPL9 UBC GDPD1 SMIM14 S100A11 BPTF PARP1 TAX1BP1 RPS27 NF1 SNX6 PTPN12 KLF6 TUBB MAP4

Set: Ferulic acid_BT-474
Ferulic acid perturbation in BT-474 cell line (Tahoe Therapeutics)
